Set: CPC006 U937 6H-curcumin-48.0
Species: Homo sapiens
Database: Enrichr library LINCS L1000 Chem Pert
Set type: genes differentially expressed after treatment with a drug or compound
Resource: https://clue.io/

Up-regulated or higher (124):
- AAGAB (alpha and gamma adaptin binding protein)
- AASS (aminoadipate-semialdehyde synthase)
- ABHD6 (abhydrolase domain containing 6, acylglycerol lipase)
- ACSF2 (acyl-CoA synthetase family member 2)
- ADAMTS7 (ADAM metallopeptidase with thrombospondin type 1 motif 7)
- ADCYAP1 (adenylate cyclase activating polypeptide 1)
- ADRA1A (adrenoceptor alpha 1A)
- AKTIP (AKT interacting protein)
- ALG12 (ALG12 alpha-1,6-mannosyltransferase)
- APBA1 (amyloid beta precursor protein binding family A member 1)
- APOE (apolipoprotein E)
- ARHGAP19 (Rho GTPase activating protein 19)
- ARIH1 (ariadne RBR E3 ubiquitin protein ligase 1)
- ATOSB (atos homolog B)
- ATP8B2 (ATPase phospholipid transporting 8B2)
- AURKA (aurora kinase A)
- BAHCC1 (BAH domain and coiled-coil containing 1)
- BMP10 (bone morphogenetic protein 10)
- C1orf35 (chromosome 1 open reading frame 35)
- C1QA (complement C1q A chain)
- CACNB2 (calcium voltage-gated channel auxiliary subunit beta 2)
- CALU (calumenin)
- CAPRIN1 (cell cycle associated protein 1)
- CCL2 (C-C motif chemokine ligand 2)
- CCND2 (cyclin D2)
- CD244 (CD244 molecule)
- CD84 (CD84 molecule)
- CEP104 (centrosomal protein 104)
- CFH (complement factor H)
- CLCNKB (chloride voltage-gated channel Kb)
- CLDN15 (claudin 15)
- CLEC16A (C-type lectin domain containing 16A)
- COPS7B (COP9 signalosome subunit 7B)
- COPZ1 (coat protein complex I subunit zeta 1)
- COX7C (cytochrome c oxidase subunit 7C)
- CSK (C-terminal Src kinase)
- CYLD (CYLD lysine 63 deubiquitinase)
- CYP51A1 (cytochrome P450 family 51 subfamily A member 1)
- DICER1 (dicer 1, ribonuclease III)
- DMWD (DM1 locus, WD repeat containing)
- DNMT1 (DNA methyltransferase 1)
- DYRK2 (dual specificity tyrosine phosphorylation regulated kinase 2)
- EI24 (EI24 autophagy associated transmembrane protein)
- ELF5 (E74 like ETS transcription factor 5)
- EPOR (erythropoietin receptor)
- EPS8L1 (EPS8 signaling adaptor L1)
- ERG (ETS transcription factor ERG)
- FBXO21 (F-box protein 21)
- FERMT2 (FERM domain containing kindlin 2)
- FOXC2 (forkhead box C2)
- FOXN3 (forkhead box N3)
- FRMPD4 (FERM and PDZ domain containing 4)
- FSD1 (fibronectin type III and SPRY domain containing 1)
- GCLC (glutamate-cysteine ligase catalytic subunit)
- GINS3 (GINS complex subunit 3)
- HFE (homeostatic iron regulator)
- HHLA1 (HHLA1 neighbor of OC90)
- HNF4G (hepatocyte nuclear factor 4 gamma)
- HNRNPA3 (heterogeneous nuclear ribonucleoprotein A3)
- HSP90B1 (heat shock protein 90 beta family member 1)
- HSPH1 (heat shock protein family H (Hsp110) member 1)
- HUNK (hormonally up-regulated Neu-associated kinase)
- HUS1 (HUS1 checkpoint clamp component)
- IDH3B (isocitrate dehydrogenase (NAD(+)) 3 non-catalytic subunit beta)
- IFT81 (intraflagellar transport 81)
- IGF1R (insulin like growth factor 1 receptor)
- IGF2R (insulin like growth factor 2 receptor)
- IGHM (immunoglobulin heavy constant mu)
- IL16 (interleukin 16)
- KAT8 (lysine acetyltransferase 8)
- KATNA1 (katanin catalytic subunit A1)
- KCNMA1 (potassium calcium-activated channel subfamily M alpha 1)
- KDM5B (lysine demethylase 5B)
- KLHL35 (kelch like family member 35)
- MELK (maternal embryonic leucine zipper kinase)
- MLEC (malectin)
- MPZL1 (myelin protein zero like 1)
- NASP (nuclear autoantigenic sperm protein)
- NEU2 (neuraminidase 2)
- NOP14-AS1 (NOP14 antisense RNA 1)
- NOX4 (NADPH oxidase 4)
- NPAS1 (neuronal PAS domain protein 1)
- NPHP4 (nephrocystin 4)
- NR0B1 (nuclear receptor subfamily 0 group B member 1)
- NR0B2 (nuclear receptor subfamily 0 group B member 2)
- NR3C1 (nuclear receptor subfamily 3 group C member 1)
- NRXN3 (neurexin 3)
- NUDT9 (nudix hydrolase 9)
- ODR4 (odr-4 GPCR localization factor homolog)
- P4HA2 (prolyl 4-hydroxylase subunit alpha 2)
- PARD3 (par-3 family cell polarity regulator)
- PATJ (PATJ crumbs cell polarity complex component)
- PAX8 (paired box 8)
- PBX1 (PBX homeobox 1)
- PDE4DIP (phosphodiesterase 4D interacting protein)
- PDLIM4 (PDZ and LIM domain 4)
- PHGDH (phosphoglycerate dehydrogenase)
- PKIG (cAMP-dependent protein kinase inhibitor gamma)
- PLIN3 (perilipin 3)
- PMEPA1 (prostate transmembrane protein, androgen induced 1)
- PPFIBP2 (PPFIB scaffold protein 2)
- PPIA (peptidylprolyl isomerase A)
- PRUNE1 (prune exopolyphosphatase 1)
- PTK2B (protein tyrosine kinase 2 beta)
- PTPRJ (protein tyrosine phosphatase receptor type J)
- RASL12 (RAS like family 12)
- RGS9 (regulator of G protein signaling 9)
- SFRP1 (secreted frizzled related protein 1)
- SHTN1 (shootin 1)
- SLC14A2 (solute carrier family 14 member 2)
- SLC25A13 (solute carrier family 25 member 13)
- STUM (stum, mechanosensory transduction mediator homolog)
- SYTL2 (synaptotagmin like 2)
- TAF4 (TATA-box binding protein associated factor 4)
- TBC1D1 (TBC1 domain family member 1)
- TCEAL4 (transcription elongation factor A like 4)
- TGFB2 (transforming growth factor beta 2)
- TIMP3 (TIMP metallopeptidase inhibitor 3)
- TM4SF1 (transmembrane 4 L six family member 1)
- USP15 (ubiquitin specific peptidase 15)
- XK (X-linked Kx blood group antigen, Kell and VPS13A binding protein)
- YRDC (yrdC N6-threonylcarbamoyltransferase domain containing)
- ZKSCAN4 (zinc finger with KRAB and SCAN domains 4)
- ZNF586 (zinc finger protein 586)

Down-regulated or lower (111):
- ABLIM1 (actin binding LIM protein 1)
- ACAT1 (acetyl-CoA acetyltransferase 1)
- ACTL8 (actin like 8)
- ADAMTS2 (ADAM metallopeptidase with thrombospondin type 1 motif 2)
- ADGRF5 (adhesion G protein-coupled receptor F5)
- ADPRH (ADP-ribosylarginine hydrolase)
- AKR7A3 (aldo-keto reductase family 7 member A3)
- ALOX5AP (arachidonate 5-lipoxygenase activating protein)
- AMBN (ameloblastin)
- ANKRD10 (ankyrin repeat domain 10)
- API5 (apoptosis inhibitor 5)
- AQP1 (aquaporin 1 (Colton blood group))
- ARID3B (AT-rich interaction domain 3B)
- ARID5B (AT-rich interaction domain 5B)
- ARL4C (ARF like GTPase 4C)
- ASMT (acetylserotonin O-methyltransferase)
- ATF6 (activating transcription factor 6)
- ATP2C1 (ATPase secretory pathway Ca2+ transporting 1)
- ATP5MG (ATP synthase membrane subunit g)
- ATXN7L1 (ataxin 7 like 1)
- BABAM2 (BRISC and BRCA1 A complex member 2)
- BBS9 (Bardet-Biedl syndrome 9)
- BCAT2 (branched chain amino acid transaminase 2)
- BET1 (Bet1 golgi vesicular membrane trafficking protein)
- BMP7 (bone morphogenetic protein 7)
- BNIP3L (BCL2 interacting protein 3 like)
- CACNA1I (calcium voltage-gated channel subunit alpha1 I)
- CACNB1 (calcium voltage-gated channel auxiliary subunit beta 1)
- CALM1 (calmodulin 1)
- CASP6 (caspase 6)
- CAST (calpastatin)
- CCDC93 (CCC complex scaffolding subunit CCDC93)
- CCN2 (cellular communication network factor 2)
- CD6 (CD6 molecule)
- CD68 (CD68 molecule)
- CD84 (CD84 molecule)
- CDC42 (cell division cycle 42)
- CDHR1 (cadherin related family member 1)
- CEP83 (centrosomal protein 83)
- CHEK2 (checkpoint kinase 2)
- CHI3L1 (chitinase 3 like 1)
- CNTLN (centlein)
- COBLL1 (cordon-bleu WH2 repeat protein like 1)
- COG7 (component of oligomeric golgi complex 7)
- COL18A1 (collagen type XVIII alpha 1 chain)
- CPNE6 (copine 6)
- CREB1 (cAMP responsive element binding protein 1)
- DDX3X (DEAD-box helicase 3 X-linked)
- DEPDC5 (DEP domain containing 5, GATOR1 subcomplex subunit)
- DHRS2 (dehydrogenase/reductase 2)
- DPF2 (double PHD fingers 2)
- EGFR (epidermal growth factor receptor)
- ELAVL1 (ELAV like RNA binding protein 1)
- EPHX2 (epoxide hydrolase 2)
- ERN1 (endoplasmic reticulum to nucleus signaling 1)
- FERMT2 (FERM domain containing kindlin 2)
- FGA (fibrinogen alpha chain)
- FH (fumarate hydratase)
- FKBP4 (FKBP prolyl isomerase 4)
- FMO2 (flavin containing dimethylaniline monoxygenase 2)
- GATA3 (GATA binding protein 3)
- GPR135 (G protein-coupled receptor 135)
- GRM5 (glutamate metabotropic receptor 5)
- HDAC6 (histone deacetylase 6)
- HDLBP (high density lipoprotein binding protein)
- HEPH (hephaestin)
- HLA-DPA1 (major histocompatibility complex, class II, DP alpha 1)
- HMG20B (high mobility group 20B)
- HSD17B12 (hydroxysteroid 17-beta dehydrogenase 12)
- HSPA13 (heat shock protein family A (Hsp70) member 13)
- ICAM3 (intercellular adhesion molecule 3)
- IER3 (immediate early response 3)
- IGF2BP2 (insulin like growth factor 2 mRNA binding protein 2)
- LINC00652 (long independently transcribed non-coding RNA 652)
- LPGAT1 (lysophosphatidylglycerol acyltransferase 1)
- MAPKAPK2 (MAPK activated protein kinase 2)
- MNAT1 (MNAT1 component of CDK activating kinase)
- MTERF3 (mitochondrial transcription termination factor 3)
- NRAS (NRAS proto-oncogene, GTPase)
- OPLAH (5-oxoprolinase, ATP-hydrolysing)
- OXA1L (OXA1L mitochondrial inner membrane insertase)
- PAX8 (paired box 8)
- PGCKA1 (PDCD10 and GCKIII kinases associated 1)
- PGRMC1 (progesterone receptor membrane component 1)
- PLXDC1 (plexin domain containing 1)
- PLXNA1 (plexin A1)
- PODXL (podocalyxin like)
- PPP1R14B (protein phosphatase 1 regulatory inhibitor subunit 14B)
- PSMA7 (proteasome 20S subunit alpha 7)
- PTK2 (protein tyrosine kinase 2)
- RAB21 (RAB21, member RAS oncogene family)
- RPL18 (ribosomal protein L18)
- SEC61A2 (SEC61 translocon subunit alpha 2)
- SIKE1 (suppressor of IKBKE 1)
- SKP1 (S-phase kinase associated protein 1)
- SLC22A1 (solute carrier family 22 member 1)
- SLC38A6 (solute carrier family 38 member 6)
- SLC3A2 (solute carrier family 3 member 2)
- SMNDC1 (survival motor neuron domain containing 1)
- SNTB2 (syntrophin beta 2)
- SORBS3 (sorbin and SH3 domain containing 3)
- SOX11 (SRY-box transcription factor 11)
- SPINK2 (serine peptidase inhibitor Kazal type 2)
- SPPL2B (signal peptide peptidase like 2B)
- SSTR3 (somatostatin receptor 3)
- SYPL1 (synaptophysin like 1)
- TNFRSF4 (TNF receptor superfamily member 4)
- TSR3 (TSR3 ribosome maturation factor)
- XBP1 (X-box binding protein 1)
- YJU2 (YJU2 splicing factor homolog)
- ZNF451 (zinc finger protein 451)
